# morphine 5288826 mouse GSE7762 sample 3490

Organism: Mus musculus
Source: Enrichr library Drug Perturbations from GEO
Set type: genes differentially expressed after treatment with a drug or compound
Resource: http://www.ncbi.nlm.nih.gov/geo/

Up-regulated or higher (323):
Htra1, Ccn2, Thy1, GM19974, Atxn7l3, Ubb-ps, Nuak1, Map2k1, Adgrb2, Camk1g, Ago2, Wipf3, Xpo6, Psd, Arglu1, Srsf5, Tspoap1, Trim32, Lamp5, Gng3, Nrn1, Insig1, Macroh2a2, Nbea, Kcna5,
Tbr1, Adgrl1, Spns2, Strn4, Grina, Mt2, Psmb2, Get3, Rnf208, Rtn4, Adgrb1, Lgi3, Rapgef4, 9330121K16Rik, Nefl, Enc1, Cry2, Wfs1, Rab3gap1, Npy, 4933402J07Rik, Fzd2, Nptxr, Rprml, Igfbp6,
Atp6v1g2, Fam131a, Ywhah, Basp1, Flot1, Dnm1, Tmem132a, Rapgef2, Sst, Cadps, Eef1a1, Junb, Coro2b, Tmem178, Scn1b, Zmiz2, Nefm, Mafk, Ddx3x, Gm16374, Rasal1, Snip1, Nt5dc3, Jdp2, Hlf,
Wdr7, Slc17a7, Slc22a16, Kcnb1, Pak1, Syn1, Nat8l, Fkbp5, Chn1, Pdcd4, Mat2b, Atp6v1a, Mpped1, Krt78, Rgs7bp, Wbp2, Rap1gap2, Ap1b1, Mgp, Sgtb, Fdx2, Gm19439, Selenop, Prkcb, Mir124a-1hg,
Lingo1, Ncald, Snap25, Olfm1, Gstm5, A830039N20Rik, Zranb2, Pgm2l1, R3hdm2, Rnf112, Sptan1, Ap2m1, Rph3a, Vsnl1, Kmt2b, Zbtb16, Efr3a, Syne1, Prdm8, Brinp1, Rcan2, Tlr12, Hnrnpu, Tmem59l, Syt8,
9630041G16Rik, Rex1bd, Psmc5, Rnf11, Iqsec3, Cep170b, Ppp2r5b, Camkk1, Hnrnpdl, Snrpb, Apbb1, Ntm, Ahcyl1, Kcnh1, Syt13, Bhlhe40, Pagr1a, Chgb, Sult4a1, Fam81a, Bbln, Amph, Cyrib, Grik5, Camk2n2,
Trank1, Cpeb1, Mpc1, Ccn3, Vmp1, Pfkm, Actb, Snph, AI314760, Slc30a3, Tmem160, Fam169a, Kcna1, Nrgn, Mfsd2a, Robo2, Eif2s3x, Ypel3, Cadps2, Cab39, Clip3, Apod, Sncb, Wdr13, Tsc22d3,
Bmerb1, 5830474E16Rik, Stmn1, Efhd2, Camk2g, Neurod6, Nap1l2, Atp6v0c, Slc4a10, Sv2b, Miat, Slc2a1, Serinc1, Clstn3, R3hdm4, Mat2a, Prickle2, Aph1b, Ank, Mgll, Pvalb, Klf9, Cck, Btbd10, Adcy1,
Rab6a, Gpr162, Ndrg3, Rab3a, Vxn, Smarcc2, Zbtb18, Nrsn1, Vip, Plin4, Adcy2, Tafa2, Sult1a1, Gjb6, Sorl1, Dgkz, Syt1, Spock1, Anxa11, Pitpna, Fbxo2, Arc, Pxdn, Ppm1l, Ssh2,
Mertk, Arhgap44, Ppp5c, Dync1h1, Sez6l2, Vcp, 2900054C01Rik, Ccdc85b, Slc24a2, Egr1, Sgk1, Opcml, Tff1, Atp6v0d1, Osbpl1a, Map7d2, Rell2, Amer2, Malat1, Cyfip2, Ptgds, Stx1a, Rpl31-ps12, Gm14290, Atp6ap2,
Oip5os1, Itpr1, GM19558, Srp54a, Pgk1, Phactr3, Snap47, Khdrbs3, Fbxw7, Snhg11, Gm9648, Capza2, Drc5, Srebf1, 3000002C10Rik, Atp6ap1, Napb, 2810037O22Rik, Sphkap, Serpini1, Hivep2, Camta1, Ociad2, Klhdc3, Dmxl2,
Pfn2, Rims1, Pfkl, Sars1, Tcl1b3, Cplx1, Lynx1, Rplp1, Cabp1, Nlk, Ccdc136, Faim2, Stmn3, Rgs7, Mrtfa, Kcnmb4, Ppme1, Plxna2, Rab6b, Ccl27b, Kcnc2, Mal2, Rhou, Nalf1, Arel1,
Abhd17a, Ttc9b, Glyr1, Iqschfp, Igfals, Prex1, Unc80, Rabggta, Ppfia3, Pcnp, Nptx1, Ak5, Rbm3, Adcy9, Cirbp, Ina, Mef2c, 1200016E24RIK, Haghl, Fth1, Dkk3, Pnpla2, Gabra1

Down-regulated or lower (277):
Garin1b Lypd4 Ckb Ywhaq Rtl8a Uggt2 Gatd3a Sox2 Tmem47 Rpl18a Dbi Gaa C030011L09Rik Klhdc1 Dusp26 Hsd3b3 Eif1 Ezh2 Cox7a2 Rps15 Gpi1 Asic4 Chchd10 Mag Ndufa1
Tti2 Manf Rpl37a 9930031P18Rik Itih3 Elovl2 Chordc1 Arpc5l Tfeb Dnaja1 LOC100504784 Hap1 Id4 Lrp12 Rps11 Tma7 Zic1 Hsp90b1 Rpl23 Bex1 Baiap3 AI597479 Adora2a Syndig1l LOC100048552
LOC100044627 Mon1a Rps7 Kctd12 Fa2h Pnma8b Ccdc90b Enpp2 Afg1l Itgb1bp1 Lgals2 Atp2b3 Osbpl8 Nnat Plp1 Pfkfb4 Prmt2 Kifc2 Synpr Pnma8a Apoe Zmpste24 Rps27rt Ncdn Cd9
Ppp1ca 2310007J06Rik Gm10221 Fnbp1l Rpl3 Calb2 Dars2 AU015791 Pcp4 Man1a Mettl9 Tubb2b Gng7 Gpr6 Tmem130 H2bc22 Airim H2bc4 Gpr61 Gm3150 Rnf145 Nob1 Pfdn6 Rplp2 Hba-a2
Hpca Rps16-ps2 Ctxn1 Rps5 Rpl7a Rplp0 Plxnb2 Fabp7 Atp5f1b Gm6788 Coxfa4 Ndn Smim48 Man1a2 Rpl13a Imp4 Rps26 Ifnlr1 Ca2 Arl6 Hmgn1 Rpl4 Bhlhb9 Slc39a11 Mt3
Nrep Fabp5 Hmgn2-ps1 Cnih2 Arl3 Rpl10 Ecel1 Ttr Lzts3 Hacd1 Ngef Gm10268 Mpp2 Chchd2 Trf H2ac23 1200007C13Rik Cst3 Wfikkn1 Rpl28 Nap1l5 Hsph1 Csdc2 Irs4 Armcx2
Gm10335 Abhd3 2310047D07Rik Drd2 Timm8b Rpl36a Nexn Cat 9130022E09 Dnajb2 Trim46 H2bc13 2810487C13Rik Kcnj11 Depp1 Snx14 Arhgap33 Rpl34 LOC100503721 Rpl10a Aplp1 Gm9900 Uqcrb Sox6os Ric8b
Hexb Plpp3 Rpl17 Ankrd63 Fbxo25 Pcdh8 Cnp Efnb3 Zcchc12 3830612M24 Ptma Rpl37rt Sp4 Rps27a Rgs10 Tuba1a Grm4 Lrrc19 H1f2 Cachd1 Gltp Cox6a1 Elmod1 Cdiptos Pgrmc1
Rxrg Cox6b1 Ndrg2 Rps3a1 Slc6a11 Hspa5 Tmsb10 Gm12191 Prdx1 Rps6-ps4 Tmppe B3GNT1 Hspa8 Rpl26 Cd81 Sap18b Gstp1 Zic3 GM20253 Borcs5 Tra2a Gpr17 1700052M09Rik Pcsk1n Ctrb1
1700016A09Rik Eef1b2 Pbx3 Fnbp1 Ddn C77581 Tfg Trim62 Rpl13 Rpl39-ps1 Dpp9 Farp1 Gnb2 Gja1 Rpl9 Bex3 Bsg Necab2 Jcad Ugt8a Spock3 Meis2 Erg28 Tmem38b Pltp
Tusc2 Pmp2 Naca Rpl35a Rpl11 Foxg1 Psap Atp5mf Vat1l Ly6h Hbb-b1 Pde1b Fau Gm10997 Itm2c Zdbf2 Rpl35 Qdpr Ivns1abp Ascc1 Gpr155 Bcas1 Lrrc3b Gm19579 Rpl27
Calr C430002N11Rik

Study: GSE7762
